Organism: Homo sapiens
Source: Enrichr library Table Mining of CRISPR Studies
Set type: hits from tables of published CRISPR screens

Genes (15):
ASPSCR1 ABCC1 ERF EPHA2 NFIX SOX2 ID3 SREBF1 MIR5093 PBX1 MKNK2 NR2F1 CUEDC1 ANKRD30BL SALL3

Gene set: Super enhancers information, PMC6532255 (Table1)
Study: PMC6532255
